# LJP008 HA1E 24H-PFI-1-0.37

Organism: Homo sapiens
Source: Enrichr library LINCS L1000 Chem Pert
Set type: genes differentially expressed after treatment with a drug or compound
Resource: https://clue.io/

Up-regulated or higher (21):
THBS4, TGFBR2, E2F2, C3, XIST, TFPI2, TRIM2, NID2, CYFIP2, EAPP, ENAH, LEF1, GPNMB, PRKAR2B, KIF2C, ID1, PEG10, TSPAN13, SFRP1, HOXA5, TMT1A

Down-regulated or lower (40):
- AQP3 (aquaporin 3 (Gill blood group))
- ARPP19 (cAMP regulated phosphoprotein 19)
- ATP11B (ATPase phospholipid transporting 11B (putative))
- AUTS2 (activator of transcription and developmental regulator AUTS2)
- AZGP1 (alpha-2-glycoprotein 1, zinc-binding)
- BCL2A1 (BCL2 related protein A1)
- CCL2 (C-C motif chemokine ligand 2)
- CEP15 (centrosomal protein 15)
- CFLAR (CASP8 and FADD like apoptosis regulator)
- CSGALNACT1 (chondroitin sulfate N-acetylgalactosaminyltransferase 1)
- CXCL10 (C-X-C motif chemokine ligand 10)
- CXCL11 (C-X-C motif chemokine ligand 11)
- DDX3Y (DEAD-box helicase 3 Y-linked)
- DRAM1 (DNA damage regulated autophagy modulator 1)
- DST (dystonin)
- EIF1AY (eukaryotic translation initiation factor 1A Y-linked)
- FGF13 (fibroblast growth factor 13)
- FNDC3B (fibronectin type III domain containing 3B)
- GABRE (gamma-aminobutyric acid type A receptor subunit epsilon)
- GLUL (glutamate-ammonia ligase)
- HLA-DQA1 (major histocompatibility complex, class II, DQ alpha 1)
- HOPX (HOP homeobox)
- KDM5D (lysine demethylase 5D)
- KLK6 (kallikrein related peptidase 6)
- KRT14 (keratin 14)
- KRT17 (keratin 17)
- LIMCH1 (LIM and calponin homology domains 1)
- LTF (lactotransferrin)
- MYB (MYB proto-oncogene, transcription factor)
- PIP (prolactin induced protein)
- PLAAT4 (phospholipase A and acyltransferase 4)
- PMP22 (peripheral myelin protein 22)
- RAPGEF5 (Rap guanine nucleotide exchange factor 5)
- RPS4Y1 (ribosomal protein S4 Y-linked 1)
- SNX7 (sorting nexin 7)
- SOX9 (SRY-box transcription factor 9)
- TACSTD2 (tumor associated calcium signal transducer 2)
- TLE4 (TLE family member 4, transcriptional corepressor)
- TM4SF1 (transmembrane 4 L six family member 1)
- TXN (thioredoxin)
